Organism: Homo sapiens
Source: Enrichr library LINCS L1000 Chem Pert
Set type: genes differentially expressed after treatment with a drug or compound
Resource: https://clue.io/

Up-regulated or higher (59):
- NEB (nebulin)
- CLDN3 (claudin 3)
- CREB1 (cAMP responsive element binding protein 1)
- NRIP1 (nuclear receptor interacting protein 1)
- SQSTM1 (sequestosome 1)
- DUSP1 (dual specificity phosphatase 1)
- SCUBE2 (signal peptide, CUB domain and EGF like domain containing 2)
- CDH17 (cadherin 17)
- LTF (lactotransferrin)
- TGM4 (transglutaminase 4)
- RPS4Y1 (ribosomal protein S4 Y-linked 1)
- SRGN (serglycin)
- DPP4 (dipeptidyl peptidase 4)
- HMOX1 (heme oxygenase 1)
- CEACAM1 (CEA cell adhesion molecule 1)
- BMP2 (bone morphogenetic protein 2)
- HERC6 (HECT and RLD domain containing E3 ubiquitin protein ligase family member 6)
- DUSP5 (dual specificity phosphatase 5)
- CXCR4 (C-X-C motif chemokine receptor 4)
- FZD5 (frizzled class receptor 5)
- IFITM2 (interferon induced transmembrane protein 2)
- PERP (p53 apoptosis effector related to PMP22)
- SDC1 (syndecan 1)
- NEFH (neurofilament heavy chain)
- MX1 (MX dynamin like GTPase 1)
- GALC (galactosylceramidase)
- CEACAM5 (CEA cell adhesion molecule 5)
- RAP1GAP (RAP1 GTPase activating protein)
- BLVRB (biliverdin reductase B)
- CASP10 (caspase 10)
- SCCPDH (saccharopine dehydrogenase (putative))
- PFKL (phosphofructokinase, liver type)
- SCG2 (secretogranin II)
- DDIT4 (DNA damage inducible transcript 4)
- JUN (Jun proto-oncogene, AP-1 transcription factor subunit)
- TMPRSS2 (transmembrane serine protease 2)
- IFITM1 (interferon induced transmembrane protein 1)
- MAP7 (microtubule associated protein 7)
- CLGN (calmegin)
- CXADR (CXADR cell adhesion molecule)
- LXN (latexin)
- DEPTOR (DEP domain containing MTOR interacting protein)
- NT5E (5'-nucleotidase ecto)
- MTSS1 (MTSS I-BAR domain containing 1)
- SHB (SH2 domain containing adaptor protein B)
- BHLHE41 (basic helix-loop-helix family member e41)
- RSAD2 (radical S-adenosyl methionine domain containing 2)
- PRUNE2 (prune homolog 2 with BCH domain)
- NID2 (nidogen 2)
- SFN (stratifin)
- PLBD1 (phospholipase B domain containing 1)
- FCGBP (Fc gamma binding protein)
- TXNIP (thioredoxin interacting protein)
- HBD (hemoglobin subunit delta)
- PTP4A3 (protein tyrosine phosphatase 4A3)
- TTC39A (tetratricopeptide repeat domain 39A)
- CORO1A (coronin 1A)
- FTH1 (ferritin heavy chain 1)
- STK39 (serine/threonine kinase 39)

Down-regulated or lower (26):
ABLIM1 C3 CCNB1 CXCL8 EIF2S3 FAS FGG HOXC6 HP IGHM ITGB1BP1 KIF14 KRT19 MSLN NR2F2 PCSK6 PTGDS PXMP2 SERPINA1 SERPINA3 SERPINF1 SERPING1 SMYD2 SPARC SPINK1
XIST

Gene list: LJP008 MCF7 24H-KU-60019-10
